# CPC014 PC3 24H-BRD-U43867373-10.0

Organism: Homo sapiens
Source: Enrichr library LINCS L1000 Chem Pert
Set type: genes differentially expressed after treatment with a drug or compound
Resource: https://clue.io/

Up-regulated or higher (62):
CXCL11 CCND2 DUSP6 AK2 SRCAP SIRT3 PLS1 ZP2 NFIB APMAP NAXD ABL1 PAX4 WASHC3 TCP11L1 HLA-DRA DNMT1 CHPF2 CBLL1 ARHGAP28 DLGAP4 CCDC144A EPAS1 LSM14A CPD
EI24 GPRASP3 ESR1 DSG2 JPT2 RTN3 PPP2R5D NOTCH1 CLEC1B DLGAP1 PPP1R14B SMARCA4 MARS1 CHRDL1 AAGAB SFRP1 EFCAB11 LOC100508797 CEP76 CLCNKB ALDOA COL19A1 CA12 ETV2 PLCE1
CLCN7 ALDH9A1 COL1A1 ZNRF4 ZWINT ZNF839 EP400 CBFA2T2 ITGB1BP1 FRMPD1 BATF GNB5

Down-regulated or lower (20):
ADRB3 AKT1 AQP1 ARL4C ATP13A3 AURKA BCKDK CAPRIN2 CDKN2D CETN3 COBLL1 EIF4EBP1 EPRS1 GABPB1 HCG4B HLA-DMA KDM5A MYBL2 NPRL2 TNIP1
